Bosentan (hydrate)_A-172
Homo sapiens, Harmonizome dataset Tahoe Therapeutics Tahoe 100M Perturbation Atlas

Bosentan (hydrate) perturbation in A-172 cell line (Tahoe Therapeutics)

Set type: drug perturbation
Association: gene-drug perturbation associations by differential expression of gene following drug perturbation
Measurement: gene expression by RNA-seq

Increased expression (100):
- GOLGA4 (golgin A4)
- HSPA5 (heat shock protein family A (Hsp70) member 5)
- KCNMA1 (potassium calcium-activated channel subfamily M alpha 1)
- ABCA1 (ATP binding cassette subfamily A member 1)
- CSTB (cystatin B)
- ATP13A3 (ATPase 13A3)
- ZFP36L1 (ZFP36 like 1 zinc finger CCCH-type)
- PTMA (prothymosin alpha)
- ELL2 (elongation factor for RNA polymerase II 2)
- CYLD (CYLD lysine 63 deubiquitinase)
- P4HA1 (prolyl 4-hydroxylase subunit alpha 1)
- MXI1 (MAX interactor 1, dimerization protein)
- HILPDA (hypoxia inducible lipid droplet associated)
- HELZ (helicase with zinc finger)
- AKAP12 (A-kinase anchoring protein 12)
- BHLHE40 (basic helix-loop-helix family member e40)
- RNMT (RNA guanine-7 methyltransferase)
- SQSTM1 (sequestosome 1)
- EGLN1 (egl-9 family hypoxia inducible factor 1)
- KMT2E (lysine methyltransferase 2E (inactive))
- MIMS1 (mitochondrial inner membrane structural 1)
- YWHAQ (tyrosine 3-monooxygenase/tryptophan 5-monooxygenase activation protein theta)
- SBF2 (SET binding factor 2)
- ERO1A (endoplasmic reticulum oxidoreductase 1 alpha)
- NAMPT (nicotinamide phosphoribosyltransferase)
- OGA (O-GlcNAcase)
- ZNF292 (zinc finger protein 292)
- ESYT2 (extended synaptotagmin 2)
- CD109 (CD109 molecule)
- HSP90B1 (heat shock protein 90 beta family member 1)
- SERPINE2 (serpin family E member 2)
- RPS6 (ribosomal protein S6)
- MT2A (metallothionein 2A)
- KDM3A (lysine demethylase 3A)
- TNFRSF10B (TNF receptor superfamily member 10b)
- DTNA (dystrobrevin alpha)
- BNIP3 (BCL2 interacting protein 3)
- ADM (adrenomedullin)
- AGPAT5 (1-acylglycerol-3-phosphate O-acyltransferase 5)
- RNF145 (ring finger protein 145)
- PRRC2C (proline rich coiled-coil 2C)
- DDIT4 (DNA damage inducible transcript 4)
- MDM2 (MDM2 proto-oncogene)
- BBX (BBX high mobility group box domain containing)
- ANKIB1 (ankyrin repeat and IBR domain containing 1)
- FAM107B (family with sequence similarity 107 member B)
- LUC7L3 (LUC7 like 3 pre-mRNA splicing factor)
- SKIC3 (SKI3 subunit of superkiller complex)
- MMAB (metabolism of cobalamin associated B)
- RIOK3 (RIO kinase 3)
- INSIG1 (insulin induced gene 1)
- TRA2A (transformer 2 alpha homolog)
- SLC25A37 (solute carrier family 25 member 37)
- DLG1 (discs large MAGUK scaffold protein 1)
- TRPM7 (transient receptor potential cation channel subfamily M member 7)
- NPEPPS (aminopeptidase puromycin sensitive)
- GPC6 (glypican 6)
- KMT2C (lysine methyltransferase 2C)
- FTL (ferritin light chain)
- FHIP1A (FHF complex subunit HOOK interacting protein 1A)
- INSIG2 (insulin induced gene 2)
- TNFAIP2 (TNF alpha induced protein 2)
- OPTN (optineurin)
- LPCAT2 (lysophosphatidylcholine acyltransferase 2)
- DENND4C (DENN domain containing 4C)
- IRF2BP2 (interferon regulatory factor 2 binding protein 2)
- WDFY1 (WD repeat and FYVE domain containing 1)
- NFAT5 (nuclear factor of activated T cells 5)
- NPM1 (nucleophosmin 1)
- YWHAZ (tyrosine 3-monooxygenase/tryptophan 5-monooxygenase activation protein zeta)
- GPHN (gephyrin)
- ANK2 (ankyrin 2)
- SLC41A2 (solute carrier family 41 member 2)
- GARS1 (glycyl-tRNA synthetase 1)
- HSP90AB1 (heat shock protein 90 alpha family class B member 1)
- SOD2 (superoxide dismutase 2)
- CLU (clusterin)
- SSBP2 (single stranded DNA binding protein 2)
- PSMA7 (proteasome 20S subunit alpha 7)
- RYBP (RING1 and YY1 binding protein)
- SNX9 (sorting nexin 9)
- MEF2A (myocyte enhancer factor 2A)
- PRKD3 (protein kinase D3)
- RNF24 (ring finger protein 24)
- PJA2 (praja ring finger ubiquitin ligase 2)
- FNBP1L (formin binding protein 1 like)
- KTN1 (kinectin 1)
- ADAM17 (ADAM metallopeptidase domain 17)
- C1GALT1 (core 1 synthase, glycoprotein-N-acetylgalactosamine 3-beta-galactosyltransferase 1)
- PDK3 (pyruvate dehydrogenase kinase 3)
- KLF7 (KLF transcription factor 7)
- FAM162A (family with sequence similarity 162 member A)
- MATR3 (matrin 3)
- LGALS1 (galectin 1)
- HNRNPH1 (heterogeneous nuclear ribonucleoprotein H1)
- AMPD3 (adenosine monophosphate deaminase 3)
- NGLY1 (N-glycanase 1)
- RPS8 (ribosomal protein S8)
- KIF13A (kinesin family member 13A)
- USP3 (ubiquitin specific peptidase 3)

Decreased expression (100):
SPARC, PODXL, IGFBP3, COL5A1, NAV1, CDH13, AHNAK, GAPDH, ADAMTS6, LOX, PLAT, KCNQ5, CACNA2D3, DCBLD2, SLC39A11, MAP1B, VIM, UBC, CD44, COL3A1, RIGI, SERPINE1, TMSB10, TRIO, ABI3BP,
THBS2, EGFR, FLNA, EFNA5, FN1, GLIS3, APP, LAMC1, CUX1, ZC3HAV1, COL5A2, FRMD4A, ASPH, MACF1, TFPI, VCL, SIPA1L3, PRSS23, FSTL1, PKM, PBX3, ANXA2, SAMD9, RNF213, CYTH3,
COL8A1, DGKG, ITGA3, SUCNR1, MAP4K4, RASAL2, SEMA5A, HIVEP3, PTPN14, MX2, INTS6, RSAD2, HLA-B, ANKRD11, CD99, CD59, RPS6KA2, SDCCAG8, BRIP1, ABL2, FLT1, LOC112694756, EXT1, SP100, AHNAK2,
DKK3, PLXNA2, SEPTIN9, ZBTB20, EHBP1, TNS3, LMNA, AGAP1, RUNX1, MCL1, P4HB, PITPNC1, DOCK5, HLA-C, DHRSX, AUTS2, ZNF217, IPO9, PDE4D, TEAD1, SMYD3, COL4A2, SMC4, XKR6, S100A10
